HD Grade 1 Markers In Human Caudate Nucleus (HG-U133B) GSE3790
Mus musculus, Enrichr library HDSigDB Mouse 2021

Study: GSE3790
Set type: gene signatures collected for Huntington's disease research
Resource: https://www.hdinhd.org/

Genes (138):
- Adcy5 (adenylate cyclase 5)
- Aff3 (AF4/FMR2 family, member 3)
- Akap5 (A kinase anchor protein 5)
- Arhgap20 (Rho GTPase activating protein 20)
- Arl5a (ADP-ribosylation factor-like 5A)
- Arl6 (ADP-ribosylation factor-like 6)
- Arpc5l (actin related protein 2/3 complex, subunit 5-like)
- B3glct (beta-3-glucosyltransferase)
- B3gnt2 (UDP-GlcNAc:betaGal beta-1,3-N-acetylglucosaminyltransferase 2)
- Bcl11b (B cell leukemia/lymphoma 11B)
- Brwd1 (bromodomain and WD repeat domain containing 1)
- C1qtnf4 (C1q and tumor necrosis factor related protein 4)
- Cacna1e (calcium channel, voltage-dependent, R type, alpha 1E subunit)
- Cacnb4 (calcium channel, voltage-dependent, beta 4 subunit)
- Caln1 (calneuron 1)
- Camk1d (calcium/calmodulin-dependent protein kinase ID)
- Camk4 (calcium/calmodulin-dependent protein kinase IV)
- Carnmt1 (carnosine N-methyltransferase 1)
- Ccdc34 (coiled-coil domain containing 34)
- Cnksr2 (connector enhancer of kinase suppressor of Ras 2)
- Cntnap3 (contactin associated protein-like 3)
- Cplx1 (complexin 1)
- Cplx2 (complexin 2)
- Cracdl (capping protein inhibiting regulator of actin like)
- Ctxn1 (cortexin 1)
- Dach1 (dachshund family transcription factor 1)
- Dgkh (diacylglycerol kinase, eta)
- Dlx6 (distal-less homeobox 6)
- Dok6 (docking protein 6)
- Dpp6 (dipeptidylpeptidase 6)
- Dtna (dystrobrevin alpha)
- Egr1 (early growth response 1)
- Eif4e3 (eukaryotic translation initiation factor 4E member 3)
- Elmod1 (ELMO/CED-12 domain containing 1)
- Epha7 (Eph receptor A7)
- Ephx4 (epoxide hydrolase 4)
- Erich3 (glutamate rich 3)
- Fam107b (family with sequence similarity 107, member B)
- Fam171b (family with sequence similarity 171, member B)
- Far2 (fatty acyl CoA reductase 2)
- Fbxl16 (F-box and leucine-rich repeat protein 16)
- Fgf14 (fibroblast growth factor 14)
- Foxp1 (forkhead box P1)
- Foxp2 (forkhead box P2)
- Gabra4 (gamma-aminobutyric acid type A receptor subunit alpha 4)
- Gabrb2 (gamma-aminobutyric acid type A receptor subunit beta 2)
- Gabrb3 (GABRB3, gamma-aminobutyric acid type A receptor subunit beta 3)
- Gpr155 (G protein-coupled receptor 155)
- Gpr158 (G protein-coupled receptor 158)
- Gpr27 (G protein-coupled receptor 27)
- Gria3 (glutamate receptor, ionotropic, AMPA3 (alpha 3))
- Grin2a (glutamate receptor, ionotropic, NMDA2A (epsilon 1))
- Gucy1a1 (guanylate cyclase 1, soluble, alpha 1)
- Hepacam (hepatocyte cell adhesion molecule)
- Hs6st2 (heparan sulfate 6-O-sulfotransferase 2)
- Igdcc4 (immunoglobulin superfamily, DCC subclass, member 4)
- Inpp4a (inositol polyphosphate-4-phosphatase, type I)
- Itfg1 (integrin alpha FG-GAP repeat containing 1)
- Itpkb (inositol 1,4,5-trisphosphate 3-kinase B)
- Jph3 (junctophilin 3)
- Jph4 (junctophilin 4)
- Kcna1 (potassium voltage-gated channel, shaker-related subfamily, member 1)
- Kcnip2 (Kv channel-interacting protein 2)
- Kcnq5 (potassium voltage-gated channel, subfamily Q, member 5)
- Kctd1 (potassium channel tetramerisation domain containing 1)
- Kif5a (kinesin family member 5A)
- Kifc2 (kinesin family member C2)
- Klhl13 (kelch-like 13)
- Krt222 (keratin 222)
- Lix1 (limb and CNS expressed 1)
- Lnx1 (ligand of numb-protein X 1)
- Lratd1 (LRAT domain containing 1)
- Lrrc7 (leucine rich repeat containing 7)
- Lrrn1 (leucine rich repeat protein 1, neuronal)
- Lrrtm1 (leucine rich repeat transmembrane neuronal 1)
- Macrod2 (mono-ADP ribosylhydrolase 2)
- Mal2 (mal, T cell differentiation protein 2)
- Mettl9 (methyltransferase like 9)
- Mpc2 (mitochondrial pyruvate carrier 2)
- Myo5a (myosin VA)
- Mzt1 (mitotic spindle organizing protein 1)
- Nbea (neurobeachin)
- Nceh1 (neutral cholesterol ester hydrolase 1)
- Nedd4l (neural precursor cell expressed, developmentally down-regulated gene 4-like)
- Negr1 (neuronal growth regulator 1)
- Neto2 (neuropilin (NRP) and tolloid (TLL)-like 2)
- Ngef (neuronal guanine nucleotide exchange factor)
- Npl (N-acetylneuraminate pyruvate lyase)
- Onecut2 (one cut domain, family member 2)
- Osbpl8 (oxysterol binding protein-like 8)
- Pcdh20 (protocadherin 20)
- Pcp4l1 (Purkinje cell protein 4-like 1)
- Pdp1 (pyruvate dehydrogenase phosphatase catalytic subunit 1)
- Pitpnm3 (PITPNM family member 3)
- Pkia (protein kinase inhibitor, alpha)
- Pmepa1 (prostate transmembrane protein, androgen induced 1)
- Ppp1r1a (protein phosphatase 1, regulatory inhibitor subunit 1A)
- Ppp1r1b (protein phosphatase 1, regulatory inhibitor subunit 1B)
- Ppp4r4 (protein phosphatase 4, regulatory subunit 4)
- Prkag2 (protein kinase, AMP-activated, gamma 2 non-catalytic subunit)
- Prkcb (protein kinase C, beta)
- Ptpn5 (protein tyrosine phosphatase, non-receptor type 5)
- Rasd2 (RASD family, member 2)
- Rbfox1 (RNA binding protein, fox-1 homolog (C. elegans) 1)
- Rbfox3 (RNA binding protein, fox-1 homolog (C. elegans) 3)
- Reps2 (RALBP1 associated Eps domain containing protein 2)
- Rerg (RAS-like, estrogen-regulated, growth-inhibitor)
- Rgma (repulsive guidance molecule family member A)
- Rgs7bp (regulator of G-protein signalling 7 binding protein)
- Rgs8 (regulator of G-protein signaling 8)
- Rhobtb3 (Rho-related BTB domain containing 3)
- Robo2 (roundabout guidance receptor 2)
- Scn2a (sodium channel, voltage-gated, type II, alpha)
- Scn2b (sodium channel, voltage-gated, type II, beta)
- Scn4b (sodium channel, type IV, beta)
- Scoc (short coiled-coil protein)
- Sema6a (sema domain, transmembrane domain (TM), and cytoplasmic domain, (semaphorin) 6A)
- Sh3rf2 (SH3 domain containing ring finger 2)
- Slc16a9 (solute carrier family 16 (monocarboxylic acid transporters), member 9)
- Slc32a1 (solute carrier family 32 (GABA vesicular transporter), member 1)
- Slc35d3 (solute carrier family 35, member D3)
- Slc35f3 (solute carrier family 35, member F3)
- Slc7a2 (solute carrier family 7 (cationic amino acid transporter, y+ system), member 2)
- Sorbs2 (sorbin and SH3 domain containing 2)
- Sowaha (sosondowah ankyrin repeat domain family member A)
- St8sia3 (ST8 alpha-N-acetyl-neuraminide alpha-2,8-sialyltransferase 3)
- Strip2 (striatin interacting protein 2)
- Stxbp5l (syntaxin binding protein 5-like)
- Sub1 (SUB1 homolog, transcriptional regulator)
- Syndig1l (synapse differentiation inducing 1 like)
- Sytl4 (synaptotagmin-like 4)
- Sytl5 (synaptotagmin-like 5)
- Tespa1 (thymocyte expressed, positive selection associated 1)
- Tmem200b (transmembrane protein 200B)
- Unc80 (unc-80, NALCN activator)
- Vat1l (vesicle amine transport protein 1 like)
- Wasf2 (WASP family, member 2)
- Ypel1 (yippee like 1)
